Organism: Homo sapiens
Source: Harmonizome dataset LINCS L1000 CMAP Signatures of Differentially Expressed Genes for Small Molecules
Set type: small molecule perturbation
Association: gene-small molecule associations by differential expression of gene following small molecule perturbation
Measurement: gene expression by L1000 assay

Increased expression (43):
- PBX1 (PBX homeobox 1)
- SEPTIN10 (septin 10)
- SPARCL1 (SPARC like 1)
- EPB41L3 (erythrocyte membrane protein band 4.1 like 3)
- PTPRC (protein tyrosine phosphatase receptor type C)
- TACC2 (transforming acidic coiled-coil containing protein 2)
- MAP7 (microtubule associated protein 7)
- KRT13 (keratin 13)
- 1060P11.3
- IGHM (immunoglobulin heavy constant mu)
- FCER1A (Fc epsilon receptor Ia)
- EPN2 (epsin 2)
- SPRR3 (small proline rich protein 3)
- SPON2 (spondin 2)
- RGS1 (regulator of G protein signaling 1)
- TPD52 (tumor protein D52)
- NPIPB3 (nuclear pore complex interacting protein family member B3)
- CRABP2 (cellular retinoic acid binding protein 2)
- SPOCK1 (SPARC (osteonectin), cwcv and kazal like domains proteoglycan 1)
- CPA3 (carboxypeptidase A3)
- PERP (p53 apoptosis effector related to PMP22)
- BNIP3 (BCL2 interacting protein 3)
- BMP7 (bone morphogenetic protein 7)
- IGKV4-1 (immunoglobulin kappa variable 4-1)
- DUOX2 (dual oxidase 2)
- HEBP2 (heme binding protein 2)
- MMP12 (matrix metallopeptidase 12)
- FABP4 (fatty acid binding protein 4)
- ALOX5AP (arachidonate 5-lipoxygenase activating protein)
- CKB (creatine kinase B)
- PRR15L (proline rich 15 like)
- CHAC1 (ChaC glutathione specific gamma-glutamylcyclotransferase 1)
- IFNAR1 (interferon alpha and beta receptor subunit 1)
- RNASE1 (ribonuclease A family member 1, pancreatic)
- RGCC (regulator of cell cycle)
- EGFR (epidermal growth factor receptor)
- MAP3K5 (mitogen-activated protein kinase kinase kinase 5)
- KDM7A (lysine demethylase 7A)
- CLCA4 (chloride channel accessory 4)
- NEBL (nebulette)
- MTSS1 (MTSS I-BAR domain containing 1)
- MAFF (MAF bZIP transcription factor F)
- CEACAM5 (CEA cell adhesion molecule 5)

Decreased expression (46):
ADGRE5, ALCAM, ASAH1, BACE2, CCNE2, COCH, CXCL14, CYBA, CYP1B1, CYTH1, DKK1, FGG, FOLR1, GADD45B, GCH1, GPX7, HES1, HOXC6, IKZF1, IL6ST, IRS2, KRT14, LEPR, LGALS3BP, MMD,
NAAA, NFKBIA, NQO1, PIR, PLK2, PTX3, RCN1, RFK, RPS5, SCML1, SLC39A4, SNX11, TCIM, TFAP2B, TFPI, TFRC, THBS1, TM2D3, TNFAIP3, UFM1, VDR

Set: BRD-K18861610_-666_HA1E_6.0_h_10.0_um
